Organism: Homo sapiens
Source: CM4AI KOLF21J CRISPRi Gene Perturbation Atlas, Harmonizome

Up-regulated genes (189):
TCEA3, FRMPD1, MUC16, ENTPD8, C8G, TBX10, OR1A1, SCN2B, CA6, OCSTAMP, DEPP1, OOSP1, PSD4, RPRD2, ST6GALNAC2, PLEK2, PNMA6F, RBMX, YWHAH, R3HDML, ITGAM, PSG9, ACP5, SCN10A, KCNMA1,
CACYBP, PTGFR, KCNV1, ZNF492, VWA3A, CD46, PHF23, UBB, MYLK2, CLIC3, FAM163A, C22orf42, GBX1, CRYBB2, MLX, TMEM131L, OR1F1, COX7A1, C21orf140, MB, ADH1A, ENHO, MYOT, IFNK, NPIPB7,
MAB21L3, MYF6, FAM187B, VWA7, GTSF1, SYT5, IHO1, TMT1A, NDST4, LAMB3, CSTA, RHEX, ATG9A, GPR83, APOL4, SLC30A2, RHAG, ACOT12, ARSB, CCDC81, LAMA1, SGK2, SPMIP8, LGALS12, SLC5A1,
ODF1, RPIA, THTPA, NCOR2, ANTKMT, EDN1, ABCA6, FAM240C, SP6, MAEL, MIIP, COL11A2, SLC35F6, SEMA5B, TAS2R19, PPP4R4, SMCO3, ITGB2, H3-5, AICDA, NPFFR1, ADAM7, NTRK2, HSPB9, GP1BB,
CLRN1, PHPT1, CD177, ASB9, LTAP1, LTB, BIRC7, CXCL2, SPATA25, KHDC3L, CLDN2, RFC4, NCR3, P4HTM, GSTCD, CYP2D6, PLA2G4E, TMEM235, FASTK, LRRC63, CCDC63, PCDHA8, GFAP, TSPAN1, ACSM1,
RECQL4, STX18, TM4SF5, TGM5, CLEC1A, MEA1, NPPA, TRIM55, KHDRBS3, EVPLL, MAGEB1, AAK1, AQP7, NR1I3, IGFBP5, ERMAP, TMEM238L, ELFN2, CLEC5A, GSTT2B, ZCCHC8, ABCA13, FGFBP1, CSRP3, ATP5MGL,
PPY, PCMTD2, PLIN1, CWC27, SMIM32, DBX2, OR3A3, SYT3, STIL, ALOXE3, CCDC32, DOK2, CD34, FRMD5, MCTP2, GOLGA6L7, GPR4, GTPBP1, LY6G5C, ATP2B3, GSAP, CYP4B1, PEAK3, ROPN1B, CMBL,
CCNA1, CFAP184, SASH3, MRGPRE, MEOX1, PCDHA3, SERPINA11, PGC, BIRC3, SPACA7, RASL10A, OR8G5, CYP3A4, KLHL1

Silenced gene: IRX5
